Human CD4+Tlyphocytes 29 years vs 81 years GSE62373 aging:176
Homo sapiens, Enrichr library Aging Perturbations from GEO

Study: GSE62373
Set type: genes differentially expressed between older and younger samples
Resource: http://www.ncbi.nlm.nih.gov/geo/

Up-regulated or higher (223):
ACTB, ARL4C, ATP5F1EP2, B2M, BHLHE40, BTG2, CAPNS2, CBR3, CCDC167, CCL20, CCL3, CCL3L1, CCL3L3, CD52, CD74, CD99, CDC37, CFD, CFL1, CHLSN, CHMP1B, CHPT1, CIB1, CLEC4D, CMTM8,
COX6C, COX7C, CRIP1, CRIPAK, CSNK2B, CSRNP1, CST7, DDIT3, DDIT4, DDX24, DPYSL4, DUSP1, DUSP2, EEF1A1, EGR1, EGR2, EIF1, ERAP2, FARSB, FAU, FOS, FOSB, FTH1P3, FTL, GABARAPL1,
GADD45B, GMFG, GPR132, GSTK1, GSTM1, GSTM2, GSTT1, H1-10, H2AC18, H2AC20, H2AJ, H2BC21, H2BC4, H2BC6, H2BC8, HCST, HECA, HLA-DRB1, HLA-E, HLA-F, HLA-G, HNRNPA1P10, HNRNPA1P33, HOXA6, HOXB2,
IFI27L2, IFITM1, IFITM2, IFITM3, IGFBP3, IGFLR1, IL18, JUN, JUNB, JUND, KISS1R, KRT1, KRTCAP2, LAIR1, LAIR2, LGALS2, LILRA3, LITAF, LOC101928370, LOC613037, LOC729603, LRP1, LY6E, MARCO, MCOLN2,
MIAT, MT2A, MYL12B, MYL6, NDUFA1, NDUFS5, NEDD8, NFKBIA, NGFR, NME4, NOP53, OAZ1, OR2AG2, OSER1, PFDN5, PFKFB3, PFN1, PGAP6, PHLDB3, PIK3IP1, PLAAT4, PLD6, PLP2, PMAIP1, PPP1R14A,
PPP1R15A, RACK1, RGMA, RGS1, RHBDD2, RN7SL1, RNA28S5, RNU11, RPL11, RPL12, RPL13A, RPL13AP20, RPL13AP3, RPL13AP6, RPL14, RPL17, RPL18, RPL18A, RPL19, RPL21, RPL23, RPL24, RPL26, RPL27, RPL27A,
RPL3, RPL30, RPL31, RPL35, RPL35A, RPL36AL, RPL38, RPL39, RPL4, RPL41, RPL5, RPL7A, RPL9, RPLP1, RPLP2, RPPH1, RPS10, RPS11, RPS12, RPS13, RPS14, RPS15, RPS15A, RPS16, RPS18,
RPS19, RPS2, RPS20, RPS25, RPS26, RPS26P11, RPS27, RPS27A, RPS28, RPS29, RPS3, RPS3A, RPS4X, RPS4Y1, RPS4Y2, RPS6, RPS9, S100A4, S100A6, SC5D, SERF2, SERPINB6, SH3BGRL3, SH3TC1, SLC25A28,
SLC2A3, SLC7A5, SRGN, SSR4, STAT4, SUN2, TEX30, TMA7, TMSB10, TNF, TNFAIP3, TOMM7, TPT1, TRABD, TRIM58, TRIM8, TUBA4A, TXNIP, VSX2, WASHC1, ZFP36, ZNF428, ZNF486

Down-regulated or lower (377):
ABCA1, ABCB1, ACADM, ACAP2, ACTL6A, ACTN1, ADA, ADAM10, AIRIM, AKR1C3, ALKBH8, AMD1, ANKDD1A, ANKRD46, APOBEC3A, APPBP2, ARHGAP9, ARID4B, ARID5B, ARL1, ARL17A, ARMCX2, ASF1A, ASXL2, ATF1,
ATP6V1D, AUTS2, BAGE5, BCLAF1, BEX3, BRD7P3, C1GALT1, C3AR1, CASD1, CBX5, CCDC137, CCNC, CCP110, CCR4, CCT6A, CCZ1B, CD248, CD2AP, CD58, CDC23, CDC45, CDCA7L, CDK11A, CDK13, CDK4,
CDK5R1, CDK6, CEBPA, CENPK, CEP120, CGAS, CHM, CHMP2B, CHST7, CHURC1, CISD1, CITED2, CLEC12A, COG6, COMMD2, COMMD8, CREBBP, CRLF3, CRYZ, CSF1R, CSGALNACT1, CWC25, CWF19L2, CX3CR1, CXorf38,
CXXC5, CYP4V2, DAAM1, DBNDD1, DCAF12, DCAF7, DCP2, DDX17, DDX27, DDX60, DEFA1, DEFA1B, DEFA3, DLAT, DMAC1, DNAAF10, DNAJB14, DNM1L, DOCK11, DOCK8, DPY19L1, DPYD, DR1, DYNC2I1, DYNLL1,
E2F2, ECHDC1, EIPR1, ENOPH1, EPB41L3, EPS15, ERGIC2, ERLEC1, ESYT1, FAM117B, FBLN5, FGL2, FLNB, FOLR3, G3BP1, GALNT4, GCC2, GK5, GLS, GMCL1, GNAI3, GNL3L, GON7, GPA33, GPR160,
GPR18, GPR65, GRSF1, GTF2H3, GTF2IP1, GTPBP8, GVINP1, GZMB, GZMH, HADH, HCK, HDGFL3, HDIP1, HES4, HIBCH, HLA-A, HLA-C, HLTF, HNRNPR, HPGD, HPS3, HSD17B4, HSDL2, IFNAR1, IGSF6,
IKZF3, IL17RA, IL18R1, IL18RAP, IL6R, IL6ST, ING2, INSIG2, INTS8, IRAK1BP1, IRAK2, ITGA4, JAK1, JCHAIN, JKAMP, KIDINS220, KNOP1, KRCC1, LAPTM4B, LIN54, LMO2, LMO4, LOC374443, LRRFIP1, LRRN3,
LXN, LYN, LYRM7, LZIC, M6PR, MAML2, MAP3K8, MARCKS, MBNL3, MBP, MCEMP1, MCMBP, MCUR1, MDFIC, MED20, MEF2A, METTL13, METTL25, MFF, MIMS1, MIS18BP1, MITD1, MNDA, MPP7, MRPL58,
MRPS31, MRPS35, MS4A7, MTMR11, MYH10, NBN, NCAPG2, NDFIP1, NDFIP2, NEK7, NFAT5, NMRK1, NOC3L, NOL9, NPAT, NR2C2, NT5C2, NT5DC1, NXPE3, OSBPL11, OSBPL8, OSTM1, OXR1, PAPSS1, PAQR8,
PARP1, PCF11, PCMT1, PCMTD1, PCSK5, PDCD2L, PELO, PGM2L1, PHACTR2, PIK3CG, PIP4P2, PLEKHA1, PM20D2, PPM1D, PPP1R12A, PPP2R5E, PPP4R3B, PPTC7, PRDX3, PRPSAP2, PRRC1, PTGDS, PTGER2, PTPRC, RAB10,
RAB22A, RAB29, RAD21, RASA2, RBAK, RBBP5, RBM12B, RBM34, RECQL, RESF1, RLIG1, RNF170, RNF20, RPAP2, RPP40, RSBN1L, RTKN2, SAC3D1, SAMD9, SAMHD1, SCAF4, SCAMP1, SEC23B, SEC23IP, SEC62,
SELPLG, SEPHS2, SEPTIN6, SERPINE2, SESTD1, SFMBT2, SFXN1, SH3YL1, SIGLEC10, SIRAL2, SKIC3, SLC15A4, SLC25A20, SLC25A36, SLC35A5, SLC35E3, SLC39A6, SLF2, SLFN5, SLK, SLMAP, SNRPD3, SNX4, SOCS2, SP100,
SP4, SPAST, SPATA13, SPIN1, SPTBN1, SRFBP1, SRSF7, SSH1, ST6GALNAC1, STAU2, STT3B, STXBP3, STYXL1, SUB1, SUGT1, SYK, TAF4, TAOK1, TBC1D23, TCEA1, TENT2, TEX2, TGFBRAP1, THEMIS, TIA1,
TIAM1, TIMM10, TIPE1, TKTL1, TM7SF3, TMX1, TNFRSF10A, TNIK, TPM4, TRIM32, TRIM5, TRIM52, TRMT13, TXLNA, TYW3, UBE2H, UBE3C, UBLCP1, UBN2, UCHL3, UGCG, UGGT1, UHMK1, UQCRC2, USO1,
USP33, VAMP4, VBP1, VPS13C, VPS35, WASHC2A, WASHC4, WDR11, WDR36, XYLT1, YME1L1, ZBTB10, ZC2HC1A, ZDHHC17, ZFX, ZKSCAN1, ZNF143, ZNF181, ZNF281, ZNF480, ZNF559, ZNF641, ZNF679, ZNF83, ZNF91,
ZRANB1, ZW10
